BRD-K89574562
Homo sapiens, Harmonizome dataset LINCS L1000 CMAP Chemical Perturbation Consensus Signatures

Set type: small molecule perturbation
Association: gene-small molecule associations by differential expression of gene following small molecule perturbation
Measurement: gene expression by L1000 assay

Increased expression (301):
RPIA DGCR5 KIF5A RAB35 ARPC5L TSSC4 RGS6 PLA2G2E GPRC5D DMTN ATP2B3 SLC12A4 UTP14A TPSG1 SIGLEC5 GPD1 POLR3C IL22 PRY ADGRG3 RNF208 CHRNB2 GPR50 SLC66A2 DNAAF8
MSRA OLA1 LINC01587 ALAS2 FZD8 RBM38 QTRT1 ATF5 DPM2 COA7 BIRC5 SAP30BP AHSP TRMT61A SLC27A2 MRPL4 CCDC9 BTN2A3P GET1 TRAPPC9 SYT1 CENPO SGTA DEFA4 SRSF6
CHPF ZNF593 KLC2 E2F1 EMC9 HPD URB2 SLC5A2 PRG2 EPB42 GUCA1B BUD23 EXOC3 BPI TMEM183A SLC52A2 ABCA2 PRR34 SLC25A38 CCNP GEMIN7 MMP17 AOC1 ILKAP ADAP1
TUSC2 ZSCAN2 WDR43 ASIP TMEM151B MS4A3 GP9 PCDHGA9 TAOK2 ADAMTS13 FASTKD4 GRIN1 ABHD14A BCORL1 GABRD CLN6 SGF29 SLC38A12 KIAA0319L HBD KCNJ9 BRMS1 NOP56 CD2BP2 PGLYRP1
CNTN2 PRKAR1B CEACAM8 AKIRIN1 GRIN2A PTGDS MRPL52 NHLH1 SLC22A14 SLIT1 SLC17A7 CAMP PRR36 KCNJ6 NEUROD6 SLC2A9 KIR3DL3 RNF25 DSCAM KCNQ3 TMEM161A EIF2S1 POP7 MYO19 GPR137
MVK CIDEC CCT7 PTDSS2 RNF126P1 NPM3 TMEM59L DNAJC7 DDN NEURL1 ADORA1 S100G CLPTM1 RNF126 TFF1 SNCB SLC2A8 ZNF696 DCAF11 GMEB1 SHBG DOLPP1 MPPED1 GJD2 SPINT3
ADRM1 ELP5 TBC1D30 RANGAP1 IRF2BP1 BTNL3 BOP1 C10orf95 VARS1 CHAT KANSL3 AMPH DECR2 SLC24A3 TUBA8 KRT9 PTRH2 DNAJA4 PRPF19 DENND2D TNFRSF10C GPR52 GPR173 SLC68A1 RHOB
KIFC3 SCNN1D PAK4 NOC4L CHRNA10 PGAP2 BYSL SCNM1 TPD52L2 FRMD1 MT1F TAOK1 CLBA1 CPNE6 PUF60 INTS15 MAST1 CYP4F2 NFKBIB HDC THOP1 DDIT3 HACL2 HAAO C1orf216
ACTR5 ZNF592 ZNF408 DNAH3 PRKCE CAMK2A CLC TRHR LOC283683 URGCP RCC1 CDK10 UBE2S ZFYVE9 KIFC1 RNF185 MT4 TRAPPC14 EIF4A1 OR7C2 ZNF771 TUBB3 AURKB RHBDD3 PRG3
VWA7 CSF3 EIF3B XPA AIRE ADCK2 SUB1 NSMF LMX1B LHX3 DCP1A LMTK1 ADCYAP1R1 FECH EDN1 MANF LIPE DDX51 MCMBP DHX34 ICOSLG TRAF2 TIAM2 MAPK8IP2 OR2S2
TIMM22 IL33R PPAN TOE1 GSK3A RBMX2 MRM1 IP6K1 DPY19L1P1 BRSK2 CCDC59 PKD2L1 TEX10 S100A12 ADIRF PGPEP1 PEX10 KCNIP2 PEX2 TMPRSS6 CYRIA ORM1 ARHGEF15 EEF2 UTP20
HBQ1 SULT4A1 SLC1A7 LZTFL1 AJAP1 MYO16 CRYBB3 CACNG3 SLC25A10 CLN8 AVPR1B FANCC NR1I2 MMP9 HGH1 CPTP CHRNA2 SLC8A2 BAK1 SSTR4 PRMT7 H2AC18 MCUR1 SLC7A2 GSTM5
MAP6D1

Decreased expression (195):
ROR1, IFI16, RAP1A, ABCG1, SPG11, ATP10D, PDZRN3, HSD17B4, SPG21, SSBP2, ADCY7, NBR1, HLA-DPA1, HLA-DMA, PTPRC, PRCP, VPS13B, SKIC3, KANK2, TPP2, LUM, IGSF3, EMC2, HADHB, ATRN,
TRAPPC11, ERBIN, GTF2A2, RECK, DOCK10, UBE2L6, IDH1, DPYD, SMC3, SRP14, SGMS1, ENAH, PPWD1, NPR2, UBXN4, ANKRA2, BBS1, ADAM12, PCYOX1L, PTPN13, LRBA, MTREX, RASA1, MCCC2, SSPN,
LAMA4, YWHAQ, TCF12, NEK7, SLC1A1, AUH, DOCK1, RSF1, TMEM255A, HLA-DRA, CLNS1A, UBE2E1, PRDX3, BLTP1, MELK, SNX16, ERBB3, ZHX3, MRE11, DSG2, NEK9, STAM2, CBX1, UBASH3A, ABCA1,
ARL6IP5, DOCK9, TMCO6, KTN1, SRPX, FN1, NID2, SLC35E2B, HLA-DRB1, GNG12, LBH, FHOD3, PSMB8, PSMB9, ITPR2, VAMP7, SF3B1, UFC1, DEPTOR, SOAT1, ORC3, SOX11, P2RY10, ZNF227, HNRNPR,
RHOA, LAMB4, ATP2B4, COL6A1, ATXN1, CHMP5, CDK2, MINAR1, ZNF334, SH3BGRL, PEX1, FSTL1, NUP205, B2M, DMXL1, SCN3A, CLIC4, PIAS3, EHBP1, UPF3A, RAD21, SPARC, MED23, PHF3, SMARCA2,
S100PBP, LDB1, TEAD3, NLRP1, LHFPL2, LMO7, METTL25B, KIDINS220, HEG1, EIF3E, ANKS1B, HS3ST3A1, SOX30, POLR2K, ZNF750, RHOT1, DLX4, IFT140, WIPF1, SNAI2, ANKS1A, FZD7, N4BP1, ADNP, ATP6V0E1,
ATRX, ABCA8, ZNF223, SNAP23, EXOC7, PRSS12, LRRC1, BCL9, LAMTOR3, BMPR1A, CALCOCO2, SLC2A10, PDE6D, KDM3B, DCTN6, POLR1HASP, SRP9, GALNT7, IK, SORBS2, COMMD3, RNF111, ZC3H11A, TCP10L3, PPP2R3A,
TKTL1, RALBP1, SMARCA5, PGK1, KCTD3, PLA2G12A, FCHSD2, ATM, APOC1, BUB1B, USP24, CLEC2B, PAM, GLI3, RGL2, MBD4, ZMIZ1, CLTA, PCOLCE, CAPZA1
